Organism: Homo sapiens
Source: Enrichr library LINCS L1000 Chem Pert
Set type: genes differentially expressed after treatment with a drug or compound
Resource: https://clue.io/

Up-regulated or higher (76):
FAM149B1 EDA CPNE3 CLDN15 PPIL2 ERG CENPS DLG3 CD164 DMWD XPO7 CAV2 CLN5 RMC1 DHRS12 ARFIP2 CAV1 ASGR2 CACTIN CCL5 TACC2 DDX52 BMP10 BEX4 CPN2
MVP EHMT1 NPRL2 AKR1C1 CGREF1 MTERF3 CACNA1I HOXB9 PLXND1 CLDN18 RAB11FIP2 CERS4 ADH5 PLCB3 CYP4F11 UFM1 FXR1 PNLIPRP2 CD6 ATP5MJ ANXA11 CDC40 RETREG2 CREM DENR
APOC4 CASP2 BCL7B ATP6AP2 ARPP19 FGFR2 GOLGB1 C1orf35 ARIH1 HLF UBE3C HDC DOK4 ARHGAP25 EPOR APBA1 ABCC6 ARHGAP35 CMPK1 ADM ASIC2 PSMB10 HLTF CCL19 PYGL
CGGBP1

Down-regulated or lower (65):
ADCY1 AHCYL2 AP3S2 ATP6V0A1 BAG3 BTF3P11 CDC42 CNOT6 DPF2 DYRK1B EAF2 EDEM2 ENTREP3 EPS8L1 FPGS GABBR2 GRIK1 HBS1L IL18RAP INTS9 IQCH KCNK5 KLHL9 KNG1 LAMP2
LIMCH1 MARS1 MCTP1 MLNR MPP3 NCR1 NPRL3 NR2E3 NRIP2 NRIP3 PAH PGRMC1 PLPP1 PNLIPRP2 POLR2I PPIB PPID PPP1R12B PPP6R1 PRAME PTPN13 PVALB PVR RACGAP1 RNASEH1
SEC61A2 SNHG20 SNRPD1 SOS2 STUM SYNRG TANC2 TAPBPL TBPL1 TGM1 TGM2 TM4SF1 UCP3 ZFAND5 ZNF407

Gene set: CPC006 RMGI 6H-bibr1532-80.0
